# Catechol-195 mg/kg in Saline-Rat-Spleen-1d

Organism: Rattus norvegicus
Source: Enrichr library DrugMatrix
Set type: genes differentially expressed in rat or human cells and tissues after a compound
Resource: https://ntp.niehs.nih.gov/drugmatrix/

Up-regulated or higher (320):
Smpd1, Ep300, Cxcl10, Dennd5a, Sh2b2, Nedd8, Hspe1, Cdipt, Commd9, Psme1, Akr1a1, Lamp1, Rps20, Prdx1, Rpl6, Rbm39, Cxcl12, Atp1b3, Eif4e2, Hnrnpf, Slc19a2, Plac8, Gdi2, Fam111a, Prdx2,
Acyp1, Helz2, Ndufb10, Uqcrc2, Ssr2, Itm2c, Fbxl5, Taldo1, Hmox1, Pnp, Dstn, Ucp2, Sesn1, Rps15, Pgk1, Atp5pb, Etnk1, Phospho1, Mfge8, S100a4, Myh9, Psma5, Ccdc47, Cdc25b, Alox15,
Zfp410, Selenop, P4hb, Ndel1, Atp2b1, Col4a1, Psma6, Rpl10, Lsp1, Fcgr1a, Arhgdib, Spcs3, Rps10, Eif3h, Akr1b1, Iah1, Dock8, Pcna, Cox7a2l, Sh2d3c, Txnip, Tcf7, Serpinb9, Churc1, Vps25,
Slc25a3, Rpl12, Bri3, Acp5, Rpl10a, Ubr4, Plrg1, Lck, Srsf5, Arhgap27, Bin1, Rab6a, Eif5b-ps1, Oxa1l, Rps6, Pias1, Psmc2, Cope, Use1, Npc2, Mrfap1, Gpnmb, Acta2, Ppp1r18, Glmp,
Ctss, Ddx6, Shank3, Snw1, Fcmr, Eif4a1, Popdc2, Cox7b, Atp5f1c, Sptbn1, C1qa, Cd36, Ptprc, RT1-DMb, Ctsz, Tuba1b, Strn4, Arf5, Fech, Ube2b, Rfc1, Ap1s2, Abi3bp, Zfx, Ccl5,
Cnp, Pdia4, Vim, Sdhd, Notch2, Nr1h3, Rb1, Slco2b1, Cd53, Sub1, Cept1, Stap1, Ypel3, Mesd, Adrb2, Ly86, Id3, Rilpl2, Idh3g, Pttg1ip, Prelid1, Tpm4, Pnrc2, Khk, Vps29,
Ldhal1, Bcas2, C1qc, Ppp1cc, Cycs, LOC100910973, Srm, Mrps23, Creld2, Bsg, Lgals3bp, Nedd4, Irf7, Npy, Papolb, Dek, Casp4, Bach1, Tmed2, Top1, Abcc1, Maf1, Ttc28, Tmem14c, Copb2,
Rhog, Smim7, Ifrd2, Hspa5, Tagln, Txn1, Sdf4, Tmed9, Hopx, Plec, Cdc42, Flna, S100a9, Phf2, Ap3m1, Macroh2a1, Tob2, Srgn, Dnase1l3, Rps19, Cyb561a3, Entrep3, Npm1, Cp, Psmc4,
Ercc3, Tln1, LOC641523, Tmed10, Lrp1, Sparc, Csrp1, Ak3, Dazap1, Rpl29, Tns1, Selenow, Zeb1, Mrpl17, Atp5po, Psmb9, Ostf1, Irf1, Snx5, Chd3, Col6a1, Rab11b, Cd37, Atp5mc2, LOC120101643,
Numa1, Hnrnpa1, Rad23b, C1h11orf58, Fth1, RGD1561181, Slu7, Comt, Brd2, Sltm, Tars1, Irf2bpl, C17h6orf62-ps1, Cnpy3, Copz1, Ybx1, Prpf6, Psme2, Gmfg, Il2rg, Rtl8a, C1qb, Pnrc1, Rpsa, Srsf11,
Pilrb2l2, Fermt3, Psmb7, Icam2, Ets1, Arpc1b, Rps17, Rack1, Calm2, Pkn1, Jak3, LOC100125365, Mrpl18, Cd8a, Cox5a, Prkar2a, Cd63, Clec4a3, Pon2, Gabarap, Zfp36l1, Copa, Hmgb2, Herpud1, Canx,
Psma2, Vcam1, Zcchc7, LOC498277, Gstt3, Trim28, Lig4, Ola1, Prg2, Mycbp2, Rheb, Hprt1, Sec11a, Cenatac, Serping1, Nherf1, Rab8b, Rpl39, Ppp2r1b, Nop53, Bpgm, Hemgn, Cfl1, Gypc, Ilk,
Pdcd6ip, Thada, Cd44, Cd48, Rnaset2, Gda, Hipk1, Plcg1, Stk10, Slc48a1, Map2k5, Ptcd3, Furin, Isca1, Eef2, Tprg1l, Hfe, Snx3, Psma1, Pdia3

Down-regulated or lower (280):
Abcb10, Abhd8, Abi1, Acd, Actr10, Adora3, Adsl, Ahcy, Akap17a, Akap8, Akt2, Alad, Alas2, Alpk3, Ankmy2, Ankrd10, Ankrd13c, Anp32e, Ap2m1, Aqr, Arap1, Arl8b, Arrb2, Asic3, Asxl1,
Atp5f1a, Atp6v0b, Axin1, B3GNT1, Baat, Banf1, Baz1b, Bnip3l, Brd7, Btf3, Btg2, Bzw2, C1h9orf40, Capn15, Carhsp1, Cblb, Ccl6, Cd2bp2, Cd74, Cdc50a, Cdca4, Cdk1, Cdk11bl1, Cdv3l1, Ceacam9,
Cebpd, Cggbp1, Chchd3, Chmp5, Chst10, Ciao2b, Cib1, Cic, Cln8, Clta, Cltc, Cmtr1, Cnot10, Cops6, Cox18, Cpeb4, Cr1l, Csde1, Cstb, Ctbp1, Ctla2a, Cul3, Dapk1, Ddx21, Dhrs11,
Dhx38, Diaph1, Dnajc9, Dohh, Dusp2, Ece1, Eef1b2, Eif2s1, Fam117a, Fam120a, Fbl, Fbxo9, Fcna, Fundc1, Gata1, Ghdc, Gldc, Glod5, Glrx3, Glul, Gnb1, Gpcpd1, Gpha2, Gspt1, Gsta2,
Haus4, Hbs1l, Hcfc1r1, Hdgfl2, HIAT1, Hif1a, Hip1r, Hk1, Hmbs, Hmga2, Hrg, Hspa8, Hypk, Ibsp, Ikzf5, Il18, Inhbe, Ints13, Itpa, Katnbl1, Kcna2, Kcnn4, Kgd4, Kifc1, Kmt2c,
Kpna3, Lage3, Lamtor2, Larp4b, Lcp1, Ldha, LOC100912041, LOC120102456, Lsm5, Lyl1, Lypla2, Macir, Mag, Man1a1, Marchf6, Memo1, Mgat3, Mier1, Minpp1, Mki67, Mmp2, Mphosph8, Mrpl28, Mrps33, Mrps5,
Mrps7, Mta2, Mybl2, Myo9b, Ndufa5, Nek9, Nfe2l2, Cbfb, Nlgn2, Nme2, Nptxr, Nup210, Nup93, Pabir1, Pacc1, Pan3, Papss1, Park7, Pcbp1, Pcsk7, Pecr, Pgap6, Pkd2, Pklr, Pld2,
Pmvk, Pop7, Pphln1, Ppp1cb, Ppp1r21, Ppp4r3a, Prf1, Prkd3, Prph, Prpsap2, Psma4, Psmb4, Psmd2, Ptpa, Ptpn11, Ptpn18, Ptpn6, Ptpn7, Racgap1, Rai14, Ran, Ranbp9, Rapsn, Rbbp6, Rbbp7,
Rbm3, Reck, Rfx1, RGD1563521, Rhot1, Ripk3, Rita1, Rmnd5a, Rnase4, Rnf10, Rnpc3, Rnps1, Rpia, Rpl35a, Rps11, Rps3a, Rps5, Rps7-ps20, Rps8, Rrp7a, Rsad2, Runx1, Samd9, Sars1, Scn4a,
Serpini2, Shmt2, Sik1, Skap2, Slc30a9, Slc40a1, Slc7a12, Slpi, Smap2, Son, Spon2, Srrm2, St3gal5, St3gal6, Stard7, Stk38, Tacr1, Tardbp, Tdrd7, Tmcc2, Tmem134, Tmem256, Tmem80, Tmod1, Tmpo,
Tnf, Tpt1, Trnt1, Tsc22d4, Tspan3, Tubb4b, Tyrobp, Uba2, Ube2j2, Ubl3, Ubxn6, Uhrf2, Unc93b1, Uqcrh, Urod, Usp2, Vamp4, Vdac2, Vdr, Vps51, Wdr1, Xpo1, Xpo7, Ybx3, Ythdf1,
Zc3h15-ps3, Zfand6, Zfc3h1, Zfp330, Zfp644
